Set: SB 525334
Species: Homo sapiens
Database: Harmonizome dataset DeepCoverMOA Drug Mechanisms of Action
Link: https://pubchem.ncbi.nlm.nih.gov/compound/9967941
Set type: drug perturbation
Association: gene-small molecule associations by differential expression of gene following small molecule perturbation
Measurement: protein expression by mass spectrometry

High expression (98):
- RGN (regucalcin)
- ZFHX2 (zinc finger homeobox 2)
- ZKSCAN2 (zinc finger with KRAB and SCAN domains 2)
- SAXO6 (stabilizer of axonemal microtubules 6)
- SLC25A39 (solute carrier family 25 member 39)
- PLEKHH2 (pleckstrin homology, MyTH4 and FERM domain containing H2)
- ENO1 (enolase 1)
- TRIB3 (tribbles pseudokinase 3)
- SERPINE1 (serpin family E member 1)
- NRP1 (neuropilin 1)
- CHAC1 (ChaC glutathione specific gamma-glutamylcyclotransferase 1)
- PCLO (piccolo presynaptic cytomatrix protein)
- JUN (Jun proto-oncogene, AP-1 transcription factor subunit)
- USH2A (usherin)
- AURKAIP1 (aurora kinase A interacting protein 1)
- MRPL57 (mitochondrial ribosomal protein L57)
- CHMP3 (charged multivesicular body protein 3)
- STC2 (stanniocalcin 2)
- TLE5 (TLE family member 5, transcriptional modulator)
- H3C1 (H3 clustered histone 1)
- LAMC2 (laminin subunit gamma 2)
- ANKRD24 (ankyrin repeat domain 24)
- EGR1 (early growth response 1)
- INAVA (innate immunity activator)
- F8 (coagulation factor VIII)
- CCDC158 (coiled-coil domain containing 158)
- FUNDC1 (FUN14 domain containing 1)
- PLAU (plasminogen activator, urokinase)
- HSBP1 (heat shock factor binding protein 1)
- TIMM10B (translocase of inner mitochondrial membrane 10B)
- MRPL51 (mitochondrial ribosomal protein L51)
- SESN2 (sestrin 2)
- TNFRSF6B (TNF receptor superfamily member 6b)
- CST6 (cystatin E/M)
- DAP (death associated protein)
- ZNF431 (zinc finger protein 431)
- NDUFAF6 (NADH:ubiquinone oxidoreductase complex assembly factor 6)
- F3 (coagulation factor III, tissue factor)
- PLAUR (plasminogen activator, urokinase receptor)
- TNFRSF21 (TNF receptor superfamily member 21)
- ALAS1 (5'-aminolevulinate synthase 1)
- UPP1 (uridine phosphorylase 1)
- DUSP4 (dual specificity phosphatase 4)
- CALB2 (calbindin 2)
- C1QBP (complement C1q binding protein)
- RETREG2 (reticulophagy regulator family member 2)
- NT5E (5'-nucleotidase ecto)
- MIEN1 (migration and invasion enhancer 1)
- RPL34 (ribosomal protein L34)
- STOML1 (stomatin like 1)
- ARFGEF3 (ARFGEF family member 3)
- CORO2B (coronin 2B)
- GREB1 (growth regulating estrogen receptor binding 1)
- SBSN (suprabasin)
- TPM4 (tropomyosin 4)
- GCSH (glycine cleavage system protein H)
- ISCA2 (iron-sulfur cluster assembly 2)
- DUSP5 (dual specificity phosphatase 5)
- LAMB3 (laminin subunit beta 3)
- AFAP1L1 (actin filament associated protein 1 like 1)
- FOSL1 (FOS like 1, AP-1 transcription factor subunit)
- SNRNP35 (small nuclear ribonucleoprotein U11/U12 subunit 35)
- HOXB9 (homeobox B9)
- ITGB8 (integrin subunit beta 8)
- CEBPB (CCAAT enhancer binding protein beta)
- SLC26A2 (solute carrier family 26 member 2)
- GPX1 (glutathione peroxidase 1)
- NUCKS1 (nuclear casein kinase and cyclin dependent kinase substrate 1)
- PLIN2 (perilipin 2)
- SKI (SKI proto-oncogene)
- PDE2A (phosphodiesterase 2A)
- H2AC18 (H2A clustered histone 18)
- NUDT14 (nudix hydrolase 14)
- GLRX2 (glutaredoxin 2)
- YAE1 (YAE1 maturation factor of ABCE1)
- YAP1 (Yes1 associated transcriptional regulator)
- DNAH6 (dynein axonemal heavy chain 6)
- TMSB10 (thymosin beta 10)
- CFAP57 (cilia and flagella associated protein 57)
- CCDC91 (coiled-coil domain containing 91)
- GPT2 (glutamic--pyruvic transaminase 2)
- SYNE3 (spectrin repeat containing nuclear envelope family member 3)
- NIBAN1 (niban apoptosis regulator 1)
- ZFP90 (ZFP90 zinc finger protein)
- GJB3 (gap junction protein beta 3)
- TRMT112 (tRNA methyltransferase activator subunit 11-2)
- SLC7A11 (solute carrier family 7 member 11)
- SPCS1 (signal peptidase complex subunit 1)
- XBP1 (X-box binding protein 1)
- MCTS2 (MCTS family member 2)
- HECW1 (HECT, C2 and WW domain containing E3 ubiquitin protein ligase 1)
- ELOB (elongin B)
- NDRG1 (N-myc downstream regulated 1)
- PTPDC1 (protein tyrosine phosphatase domain containing 1)
- GTPBP8 (GTP binding protein 8)
- DLG1 (discs large MAGUK scaffold protein 1)
- GAMT (guanidinoacetate N-methyltransferase)
- FAM110C (family with sequence similarity 110 member C)

Low expression (99):
SDHB, NDUFA7, NSUN3, HMGCR, NDUFS8, NDUFS7, NPDC1, NDUFA12, LIAS, F2RL1, NDUFS4, MT-ND1, MT-ND5, MSRB2, TOB1, GPRC5B, MARCKS, METTL17, SOX4, NOTCH3, RHOBTB3, SYN1, CYP24A1, SCD, BCL6,
GCAT, SQLE, PCSK9, CCAR2, LRP10, SDHA, CELSR2, CDK5RAP1, NDUFS1, MAGEE1, SDHC, CISD3, KIAA1210, AXIN2, NDUFA2, ZNF428, RALGAPA1, TRAPPC6A, CDC25B, BMP4, BCOR, ZNF174, LAPTM4A, NDUFA13, ZFTA,
INTU, CCDC102A, NDUFV3, KCNK1, ETFDH, FDFT1, AHR, MAP3K12, MSMO1, EEIG1, MARCKSL1, BPTF, CCNDBP1, NDUFS5, ENTPD7, GLUL, KITLG, CHST12, MTERF1, NEIL1, SEMA3A, RCOR2, NACC2, MXRA7, ESPN,
YIF1B, LIX1L, SYNPO, ZNF385A, CDCA3, CAPRIN2, FAM117A, CRIP1, SUPT7L, C2CD4C, RNF4, GPATCH3, SH3BGRL2, CYP1A1, HPCAL4, ZFPM1, COPS4, FGFBP1, KLHL21, MOCS1, HMGCS1, BNIP2, BMPR2, CYBRD1
